Organism: Homo sapiens
Source: Enrichr library Sciplex Drug Perturbation Signatures 2025
Set type: genes differentially expressed after treatment with a drug or compound
Resource: https://jaspar.elixir.no/

Up-regulated or higher (499):
ZFHX3 N4BP2L2 PPARG S100A11 ELOVL6 PTPRF NBPF1 SULF2 IPO11 ZNF721 RPS5 USP54 AGFG1 TNS3 RPS8 EDC3 NOC2L PLPP2 ISG20L2 UGCG RPS27A TMBIM6 FARSB PLXDC2 DDX3X
UQCRH AKIRIN2 CAV1 YWHAG SIPA1L3 ALCAM EEIG1 RAB35 PDE7A CDC27 PHC3 ATRAID RPL27A TM9SF2 MYO9B PDCD6 IQANK1 RPL3 BTRC HNRNPDL MYO1B NLN NAV1 HECW2 R3HDM1
FAT1 VEZT HLA-E RPS2 HNRNPM ITGB1BP1 ERBB3 PLEC YES1 ATP8B1 TSPAN15 RPLP2 PDXDC1 FBXW7 ZHX3 PRPF8 RNF43 NR3C1 BSG EDRF1 ZBTB35 ANXA4 INPP4B RRBP1 RPS15
ADPGK SPG11 NEMF UBR3 SEC63 MRPS25 SIN3A GGA2 SMARCA4 CREBBP VAC14 OGA TMSB10 NEDD9 IVD P4HB WDR59 ACOXL DHX15 JARID2 ACSS3 ITCH HNRNPH1 LRPAP1 RPL7A
NLK ABHD17C SASH1 RPL5 ITSN1 NKTR COX6C EEA1 SRP72 KCNMA1 GSE1 CMSS1 ZFAND3 RPL19 GALNT10 NQO1 EMC4 FGF13 KDELR1 PBX1 CYP1A1 LOC112694756 PSEN1 EXOC6B NCKAP5
TMEM120B EIF2S2 RPL23 PMM2 ANP32A PTK2 BRCA2 RPL23A GRB2 UBE3A RPS18 RNASE3 PGRMC1 KMT5B GALNT6 IGF1R SEPTIN9 CAND1 EPS15L1 DUSP4 WARS1 SYDE2 KEAP1 AKAP8 HSPA5
MRPL3 PHAX SLC16A7 MISP IMMP2L SIPA1L2 ILRUN ASCC2 CST3 BABAM2 WDR89 HNRNPA1 CUX1 RPL32 TSC1 RPS21 BICD2 INTS1 RBM10 ZBTB25 PRDX5 RANBP10 JUP RPLP1 NCOA3
GAPDH RPL35 USF3 TMEM132A ATXN1 BAZ1A PHF14 RPL29 CLSTN2 CSNK1G3 SORCS2 MDH2 COMMD1 GRN PPIB UBE2L3 ST3GAL1 FBXL18 MGST1 TPRN RPL15 H2BC5 IQCE PSMB7 PPP3CB
ATP6V1G1 PRXL2A MINDY3 DDX56 DHX8 ADISSP SLC25A5 HDGFL3 RPS6 CEP15 IBTK PCDH9 ELAC2 ABHD2 PFDN4 ANKLE2 POGZ TMTC2 ARSG TEX2 SLC24A3 CHD4 RPS12 GOLPH3 NALF1
GATAD2A TBC1D8 IER3 EHMT1 ZNF398 GIGYF2 RPS7 BCAS4 LARGE1 VPS72 CCDC88C GLDN DNASE1 AVL9 TOP2B RHOD MYO1D DSTN TBK1 RPS27 NUMA1 PREX1 UBXN4 TAF4 DUS2
EIF3K RASA2 FNBP1L SLC9A7 TUBD1 PITPNM2 EP400 KLHL5 SUMO2 COPA RSRP1 LYPD6B STARD13 MFN1 OLA1 RPRD1A PHF21A IARS1 AHDC1 USP3 GPC6 PCDHB16 RBMX ABCC1 RPL37
MRTFB NOL10 RBM6 TSEN2 NUDCD3 DLGAP3 NCOR1 N4BP3 RPL38 BIRC6 PSPC1 RLF SDK1 PPP1R13B XPO6 AP2A1 MACROD2 BCAS3 TOGARAM1 SLK CS TPT1 TMEM87A PTRH2 PTPRK
RPS11 MRPL13 PSMD6 DHDDS ATP6AP1 TM7SF2 LRP5 IRS1 CCDC12 SAE1 FXR2 CACNA1D CCDC170 PABPC1 TRIR SETD1B ESF1 MON1B DDIT4 ARPC2 RANBP2 EMCN RPL13A FHIT RPS3
RDH11 PCYOX1 EIF4B CYP1B1 SLC7A5 TMEM192 UBR4 SUPT20H HSPH1 SPAG9 GRHL2 TRIOBP ATXN7 VMP1 ZNF43 DNMBP HADHA CABLES1 CRYBG1 NUMB AKAP1 TXLNG MREG GMDS SMAD3
NFE2L2 SSBP2 POLG2 FXYD3 ABCA3 CTNNA1 THOC2 RPL37A CLDN4 CCT4 TMEM248 DTNA NEDD4 ATP9A DHX9 HERC4 RPL39 HEATR6 RC3H2 RAPH1 TET3 RBM47 RPL11 TEX10 EPCAM
RALGAPB TAOK3 SAMD12 WDR33 SYT12 MDM2 SMG5 HECTD1 LATS1 RPL35A P3H4 EXD3 AOPEP GDNF ENOPH1 TOP1 SLC6A6 ZMYM2 TASOR2 LGALS3 RAB11FIP3 SPG7 MARK4 HDLBP SLC12A2
MEPCE NELFCD RPS17 FIGN SET FASN MTSS1 ATF7IP2 UTP18 AAGAB CA8 EXT1 ARFGEF3 ITPK1 REXO2 LSM4 ENO1 NF1 AKR1B10 RPS29 USP53 DCLK1 ARID1B CTR9 RUNX1
CLTC XPO4 MED13L NSUN2 FREM2 KNTC1 RERE PIGG SCUBE2 NAA25 ITM2C RBL1 NRP1 LPP LRCH1 KLF7 ZMYND8 TM9SF3 ERBB4 TSC2 LARP1 NHERF1 FUS HS6ST3 STC2
APPL2 DTD1 RHOA ATP11C OTUD7B MUC1 SVIL BRD8 DCAF7 ERC2 BICD1 SLC35D4 ADCY9 RMDN3 DOCK5 EFNA5 IRF2BPL TCF7L2 PPP3CA CGGBP1 HIBADH VKORC1L1 FLNA UBA52 INTS4
PPIA XIAP CA12 AGAP1 CCDC138 HNRNPL IGHMBP2 MB21D2 ZNF804B NUP88 MRPL41 CALM1 SPTLC2 PRKCSH NHS VGLL4 CLMN UTRN MYOF PAFAH1B2 RPLP0 SPTBN1 LPCAT1 FUT8

Down-regulated or lower (498):
ELP2, MARVELD2, PYGB, ORC5, ADGRA3, AGR2, PPP1R13L, WAPL, PTBP1, FGF12, SACK1B, ATP5MF, SMC4, SPOP, ADCY1, SREBF2, ARMH3, DST, SPPL2A, CCNI, RABEP1, SERINC5, CCDC47, FBP1, KPNA2,
ATRNL1, ANK3, ATAD2, FKBP8, HSPB1, SH3BGRL, RDX, AK1, RHOBTB3, GSK3B, MIPOL1, STAT1, ZNF638, HUWE1, SCD5, NSMCE2, UBE4B, GOLGA2, DYNC1H1, ZSWIM8, NT5DC1, UBE2E2, RFWD3, ESRP1, KIAA1671,
EIF2AK3, MED13, THSD4, SETX, WDR70, UNK, TAF15, NFIB, TMEM64, WAC, LONRF2, PPP1CA, ETF1, ST8SIA6, PACS1, HIF1A, REPS2, ADIPOR2, GPRC5A, UBE2B, ASH1L, CMYA5, ARHGAP21, ASPM, TRPM7,
MAP4K3, ACTN4, GATA3, MLLT3, RRP12, ZNF609, CERS6, SMURF1, RAPGEF2, PTGES2, HIVEP3, BICDL1, SREK1, MCCC2, UBQLN1, PRR11, PSMC5, CSRP1, RPL8, ICE1, KDM3B, ARL3, SLTM, SERF2, ACOT7,
EPHA6, HNRNPU, AMMECR1, PCNT, NAV2, RNF115, TIAL1, SCAMP2, CFAP44, METTL15, NFATC2IP, PAPSS2, UGDH, TMEM245, SNX14, SNX24, NPNT, YWHAB, EIF5B, TBC1D2B, CRACDL, CAMSAP2, PCLAF, RUFY2, RNASE1,
RNF150, PKN2, IWS1, WNK1, NEBL, FBXL17, NVL, TMED10, KDM2A, SLC7A2, CNKSR3, MKI67, ANKS1B, B4GALT1, ALMS1, CDK6, WWC2, PCDH7, UBR5, ATE1, FANCM, CCND1, IGFBP5, IFI27, MRPL30,
CPEB3, ILF3, PCLO, CSNK1A1, SLC39A6, MAP4K4, SYNE2, NAA10, PITRM1, ZMIZ1, BAZ2B, ERBIN, KDM5B, XRCC6, FNBP4, UBE2M, ELF2, TMEM65, GABPB2, TAF2, SYTL2, DEGS2, EGR1, CALM2, ITGB1,
TRIM28, GLG1, TIAM1, JAK1, RFX7, CHLSN, ELAPOR1, DCAF5, CBL, PDXK, SCLT1, AKAP9, RSF1, TCERG1, SPSB1, MYO1E, RMND1, SETD5, KIF11, RAD51B, NUDC, SATB2, DOCK1, SF3B3, MAST4,
CELSR1, HNRNPAB, CALCR, CLSTN1, DLGAP4, MTDH, SERINC3, BICRAL, VDAC1, HP1BP3, PUM2, NSD2, KDM4B, PCBD2, HCK, ABI1, PRRC2B, ZC3H18, NCOR2, NPLOC4, PMEPA1, EVL, RAB10, PCED1B, DLG1,
REV3L, GTF2IRD2B, TNRC6A, PXDN, PPM1D, OSGIN2, ECD, SERBP1, PRSS23, RBM23, DNAJC1, HCFC1, ERH, USP7, PFKL, RAB31, NECTIN2, ESYT1, CXXC5, KIAA1958, EPN2, MYO5C, CSNK2A2, AKAP11, ARHGAP35,
CD59, REPS1, POLA1, DEK, PIK3CB, ARHGEF12, CYRIB, PPIG, FOCAD, PKP4, LLGL2, PALLD, WDR47, LRBA, MBNL1, PIP4K2A, HS3ST3A1, RCOR1, PPM1H, RAP1A, CENPP, RAB6A, ANKRD17, COPE, NUCKS1,
SPATS2, SHTN1, ACSL3, EVPL, EML1, ASCC3, PPDPF, ASAP2, BCAS1, STRN3, MACF1, VHL, GNPNAT1, CLIC4, BARD1, MECOM, ZC3H14, FLNB, ARFGEF1, CADPS2, PRKDC, ZSWIM6, EEF2, CENPI, ZHX2,
IDI1, GFRA1, RASAL2, STAT3, RNF10, TET2, SERPINA3, TANC2, CSE1L, WWP1, ISG15, GAN, MAGI3, GNAS, TEAD1, FAM168A, TOM1L2, PRC1, PTPRG, BMP7, ARMC9, ZFYVE16, CSDE1, PARD6B, MIB1,
DRC8, SDCCAG8, ST6GALNAC2, TJP1, FAF1, GNA12, SKA2, CADM1, MYCBP2, NAALADL2, DNAJC22, SUPT16H, DUSP16, MAPKAPK2, XPOT, SGCG, SCAF11, TMCC1, CENPF, EMP2, XBP1, NRCAM, RAB40C, HIPK1, UBAP2,
RHPN2, H2AJ, KIF15, ITGAV, PRKCE, UBA1, HSPA9, LAMA5, RASSF8, HSP90AB1, ZNF106, RFC2, PCSK6, FBXO36, H3-3B, CELSR2, CHD7, TRIM37, DHTKD1, KAT6B, SLC4A10, MACROH2A1, TAF7, TBC1D9, MRTFA,
LMNA, TFAP2C, STK24, YWHAE, TMOD3, MAP7, VDAC2, ELK4, NECAB1, SEMA3C, ZER1, FANCC, ZNF217, PTPN14, MDM4, PRLR, ARHGAP26, RBM14-RBM4, HECTD4, PRKCI, USP32, LRMDA, ATP6V0D1, IPO9, DSCAM,
RGS17, E2F7, RAP1GDS1, PBX3, CRIM1, KRT8, DDR1, PHB2, ASTN2, PTEN, CTNND2, SGMS1, SRBD1, LSM14A, KRT19, SIPA1L1, CENPN, VAV2, BRD4, ZFP36L2, ANKIB1, SLC25A25, TCEAL4, KRT18, MINDY2,
DSPP, KDM6A, YWHAZ, GRID1, PPM1E, H2AZ2, GATAD1, MAML3, FRMD5, IFI6, AFF4, CPA6, LDLRAD4, FAM217B, FBXO33, CHD1, BPTF, BRIP1, KRT80, RBL2, OSER1, TFF1, LDLR, PSMB1, PLOD2,
FZR1, ADAR, ULK1, FAM120A, CDK19, MAP3K20, DHX32, FANCD2, FOXP1, NFAT5, TPM4, LNX1, WDR43, DENND4C, ZNF91, DAPK3, SMIM44, MSH2, RAB11FIP1, PSD3, RHOC, LRIG1, DAAM1, CHCHD3, PIK3R1,
SQSTM1, SCRN1, SCD, ELOF1, PAWR, GNB2, DHX36, USP11, MMS22L, ARF3, COA1, MSI2, ARHGAP11B, NTN1, ERC1, NMD3, RABGAP1, RBFOX2, THBS1, GCC2, SMARCA2, JAK2, DMXL2

Set: MCF7 XAV-939 10UM 24H
